AE-06-FY47_1uM
Homo sapiens, Harmonizome dataset NIBR DRUG-seq U2OS MoA Box Gene Expression Profiles

Dose=1uM, Xamoterol, ADRB1 agonist targeting ADRB1 (Novartis, 155774)

Link: https://pubchem.ncbi.nlm.nih.gov/compound/155774
Set type: drug perturbation
Association: gene-drug perturbation associations by differential expression of gene following drug perturbation
Measurement: gene expression by RNA-seq

Increased expression (54):
- FKBP1A (FKBP prolyl isomerase 1A)
- LSM7 (LSM7 homolog, U6 small nuclear RNA and mRNA degradation associated)
- VIM (vimentin)
- LGALS3BP (galectin 3 binding protein)
- RPL28 (ribosomal protein L28)
- RPL18A (ribosomal protein L18a)
- SELENOW (selenoprotein W)
- HDAC5 (histone deacetylase 5)
- SCARA3 (scavenger receptor class A member 3)
- RPL18 (ribosomal protein L18)
- TNNT1 (troponin T1, slow skeletal type)
- VAPA (VAMP associated protein A)
- TNNI3 (troponin I3, cardiac type)
- MYL6 (myosin light chain 6)
- PGP (phosphoglycolate phosphatase)
- C19orf33 (chromosome 19 open reading frame 33)
- ELOB (elongin B)
- DALRD3 (DALR anticodon binding domain containing 3)
- COX7C (cytochrome c oxidase subunit 7C)
- HSPB1 (heat shock protein family B (small) member 1)
- MYL2 (myosin light chain 2)
- PHPT1 (phosphohistidine phosphatase 1)
- NDUFA11 (NADH:ubiquinone oxidoreductase subunit A11)
- CDC20 (cell division cycle 20)
- VPS28 (VPS28 subunit of ESCRT-I)
- PSMB5 (proteasome 20S subunit beta 5)
- EIF3K (eukaryotic translation initiation factor 3 subunit K)
- THOC6 (THO complex subunit 6)
- UQCRQ (ubiquinol-cytochrome c reductase complex III subunit VII)
- IGFBP1 (insulin like growth factor binding protein 1)
- RPS15 (ribosomal protein S15)
- RPLP2 (ribosomal protein lateral stalk subunit P2)
- MYL12B (myosin light chain 12B)
- DCXR (dicarbonyl and L-xylulose reductase)
- IMPDH2 (inosine monophosphate dehydrogenase 2)
- RHOG (ras homolog family member G)
- CRYAB (crystallin alpha B)
- LGALS1 (galectin 1)
- POLR2L (RNA polymerase II, I and III subunit L)
- ZMPSTE24 (zinc metallopeptidase STE24)
- IFITM3 (interferon induced transmembrane protein 3)
- CST3 (cystatin C)
- TBCB (tubulin folding cofactor B)
- MYL9 (myosin light chain 9)
- SSR4 (signal sequence receptor subunit 4)
- DESI2 (desumoylating isopeptidase 2)
- TRAP1 (TNF receptor associated protein 1)
- ITGB5 (integrin subunit beta 5)
- FAU (FAU ubiquitin like and ribosomal protein S30 fusion)
- FAM50A (family with sequence similarity 50 member A)
- IFI27L2 (interferon alpha inducible protein 27 like 2)
- COX5B (cytochrome c oxidase subunit 5B)
- FHAD1 (forkhead associated phosphopeptide binding domain 1)
- IFITM2 (interferon induced transmembrane protein 2)

Decreased expression (115):
SLC35F2, TOR1A, BCCIP, RAB29, BRD7, YBX3, RAD23B, PRAME, HOMER2, KMT5B, MTCH1, TUBB6, RMP64, TMEM123, FNTA, OGA, ANKRD11, DDX56, TAF11, ACBD6, ANAPC7, RDH11, CACYBP, ERCC2, UBE2V2,
MED10, ZDHHC6, PIP5K1A, SCAF4, NHSL2, SPPL2A, XPO5, STAMBP, ARPC2, NECAB3, RNPS1, LRP12, RIN1, ZNF703, PRPF19, FTSJ1, PDCD2, PRXL2C, PCBP1, HNRNPF, PIP4K2B, GNPTAB, MPHOSPH6, ARL2BP, COTL1,
COL1A1, GTF2H1, ZNF655, C9orf85, ANP32E, TPT1, LARP6, CCNL1, CDH2, HNRNPAB, XYLB, GGPS1, ATF4, IMMT, PTPN1, MLLT1, SUSD6, RBM10, CNOT7, SEC14L3, ELAC2, PNN, ARFGEF2, AKIRIN1, TGM2,
EFNA4, KHNYN, LAYN, CYB5R1, MDN1, IER5, NDUFAF8, FEM1B, CAMK2N1, TMED9, MRPS35, LTBP3, NBPF1, ANKRD13A, DYNC1H1, DUSP14, ZIK1, VCP, RAB7B, DDB1, ZNF667, SKI, PTMA, DUSP9, SURF6,
ZNF331, CAV1, PTPN12, MCAT, GOSR1, ZMIZ1, DUSP12, TRIP12, BMP5, PTPN9, SH3RF3, PHC1, TSPAN14, FJX1, FOXD1
